Organism: Homo sapiens
Source: Enrichr library LINCS L1000 Chem Pert
Set type: genes differentially expressed after treatment with a drug or compound
Resource: https://clue.io/

Up-regulated or higher (19):
CNKSR1, IKBKB, RETREG2, COL2A1, GAPDH, ESRRA, DNAH3, PTPRC, USP22, RAB27A, TGFB3, NPR2, GTF2F1, GNAQ, BLK, MAPKBP1, CRY2, GINS2, AKR1C2

Down-regulated or lower (31):
- BOP1 (BOP1 ribosomal biogenesis factor)
- PSG3 (pregnancy specific beta-1-glycoprotein 3)
- HMBS (hydroxymethylbilane synthase)
- EHD3 (EH domain containing 3)
- KNL1 (kinetochore scaffold 1)
- INPP5B (inositol polyphosphate-5-phosphatase B)
- CHML (CHM like Rab escort protein)
- ARL3 (ARF like GTPase 3)
- NPAS2 (neuronal PAS domain protein 2)
- NUP133 (nucleoporin 133)
- CDC14A (cell division cycle 14A)
- INHBE (inhibin subunit beta E)
- KIF18B (kinesin family member 18B)
- S100A13 (S100 calcium binding protein A13)
- HUS1 (HUS1 checkpoint clamp component)
- CREM (cAMP responsive element modulator)
- CASP6 (caspase 6)
- IGFALS (insulin like growth factor binding protein acid labile subunit)
- DMAC2L (distal membrane arm assembly component 2 like)
- TAF6 (TATA-box binding protein associated factor 6)
- EPHB1 (EPH receptor B1)
- FKBP1A (FKBP prolyl isomerase 1A)
- PTGDR (prostaglandin D2 receptor)
- ATG12 (autophagy related 12)
- ELAVL1 (ELAV like RNA binding protein 1)
- HSPG2 (heparan sulfate proteoglycan 2)
- HSF4 (heat shock transcription factor 4)
- FBXO28 (F-box protein 28)
- CCNC (cyclin C)
- UBE2L6 (ubiquitin conjugating enzyme E2 L6)
- HEMK1 (HemK methyltransferase 1, mitochondrial release factors N(5)-glutamine)

Gene set: CPC020 VCAP 6H-BRD-K11558771-10.0
